# CPC009 HEPG2 6H-BRD-K18861610-10.0

Organism: Homo sapiens
Source: Enrichr library LINCS L1000 Chem Pert
Set type: genes differentially expressed after treatment with a drug or compound
Resource: https://clue.io/

Up-regulated or higher (36):
- AKAP9 (A-kinase anchoring protein 9)
- ALG8 (ALG8 alpha-1,3-glucosyltransferase)
- ASRGL1 (asparaginase and isoaspartyl peptidase 1)
- ATP6V0A1 (ATPase H+ transporting V0 subunit a1)
- ATP8B2 (ATPase phospholipid transporting 8B2)
- BMP7 (bone morphogenetic protein 7)
- CCNB1 (cyclin B1)
- CD163 (CD163 molecule)
- CD3G (CD3 gamma subunit of T-cell receptor complex)
- CD4 (CD4 molecule)
- COL10A1 (collagen type X alpha 1 chain)
- DUSP7 (dual specificity phosphatase 7)
- EIF3M (eukaryotic translation initiation factor 3 subunit M)
- FRMPD4 (FERM and PDZ domain containing 4)
- FRS2 (fibroblast growth factor receptor substrate 2)
- GCLC (glutamate-cysteine ligase catalytic subunit)
- HSPA13 (heat shock protein family A (Hsp70) member 13)
- IFNAR1 (interferon alpha and beta receptor subunit 1)
- INO80B (INO80 complex subunit B)
- ITM2B (integral membrane protein 2B)
- ITSN1 (intersectin 1)
- LAP3 (leucine aminopeptidase 3)
- LGR4 (leucine rich repeat containing G protein-coupled receptor 4)
- NOX4 (NADPH oxidase 4)
- NR0B1 (nuclear receptor subfamily 0 group B member 1)
- NR0B2 (nuclear receptor subfamily 0 group B member 2)
- OGT (O-linked N-acetylglucosamine (GlcNAc) transferase)
- OSBPL7 (oxysterol binding protein like 7)
- PARD3 (par-3 family cell polarity regulator)
- PDE4DIP (phosphodiesterase 4D interacting protein)
- PRDM16 (PR/SET domain 16)
- PRKX (protein kinase cAMP-dependent X-linked catalytic subunit)
- PYY (peptide YY)
- SIGLEC8 (sialic acid binding Ig like lectin 8)
- TBC1D1 (TBC1 domain family member 1)
- ZWILCH (zwilch kinetochore protein)

Down-regulated or lower (42):
DR1, ARL2BP, API5, NFE2L2, CDH2, CA12, FGA, EIF1AX, FTSJ1, ITGA6, RMC1, DSG2, DDX19A, ARHGAP25, H2AC11, PLXND1, ABHD5, SGF29, ADAMTS2, IGFBP2, EHD1, ATXN7L1, ADM, CDK2, CASP6,
PTK2B, NAP1L1, NMT1, CPNE3, CSNK2A1, ARTN, WDR26, GM2A, BEX4, APEH, CMPK1, UGDH, CRYZ, AKR1C1, BABAM2, C2CD2L, DSCR4
